# BF-81-LL19_1uM

Organism: Homo sapiens
Source: Harmonizome dataset NIBR DRUG-seq U2OS MoA Box Gene Expression Profiles
Set type: drug perturbation
Association: gene-drug perturbation associations by differential expression of gene following drug perturbation
Measurement: gene expression by RNA-seq

Dose=1uM, Known ACE inhibitor (Novartis)

Increased expression (2):
- PTRHD1 (peptidyl-tRNA hydrolase domain containing 1)
- PGA3 (pepsinogen A3)
